Organism: Homo sapiens
Source: CM4AI KOLF21J CRISPRi Gene Perturbation Atlas, Harmonizome

Up-regulated genes (258):
PCDH15, PTK6, TRPM8, P2RY13, PLAAT4, PPRC1, CD70, ADRB3, COXFA4L3, ACOT12, AZGP1, MGST3, C6orf118, SERPINA5, LYST, SLC19A3, RASGRP3, KRT15, TBX3, RAET1E, FAM163A, HTR4, NTF4, PRND, SLC45A1,
PSG6, ASAH2, KCNJ13, CNTN6, HES2, RAB5A, STX1A, OXER1, ZCCHC2, RIGI, CD2BP2, APP, TSSK6, FCMR, SLC10A6, MYL10, OR2AG1, NUTM2A, EPGN, PNLIPRP2, TPBG, ADAMTSL5, S1PR5, TNFRSF18, TMEM52B,
AHSG, FBXO47, DMP1, ASMT, PLPP7, STRC, PTGS1, MLF1, IL22RA1, PRKG1, CFAP44, CLEC2A, POLR1C, NDST4, ARK2N, DEFB123, FANCL, PTCRA, EIF4H, KLHDC7B, CFAP53, PROM1, CENPQ, GSTP1, MTMR1,
LRRC74A, ERVW-1, GPR78, TAFA3, LIMS3, MYOCD, ST18, TNFSF18, CYP2E1, URM1, KLHL29, C11orf96, PSMA8, PPBP, FXYD3, GARIN5B, MARCHF10, MISP3, REXO1, UMAD1, M1AP, NLRP10, ARID4B, GDF7, VPS11,
GALR2, ERMN, KCNH1, NXPE1, RARB, GJD3, ZNF667, CCNA2, TRPV1, AGK, KLRF1, GMPPA, CHI3L2, CEP15, CRYBB3, MEIOSIN, SLC7A2, CXCL16, ANLN, C8orf74, CASQ1, ASAH2B, C3, OIT3, CBLN2,
B3GALT2, NICN1, UQCR11, CPLANE2, ZNF436, STING1, ZNF703, CES4A, IGIP, TTC39C, CD19, HEATR9, BRINP2, LY6K, PGLYRP1, CACNG3, CSDE1, EGR2, ATP6AP2, LCN10, PLA2G4E, APOC4, SEPTIN7, SOX18, PCDHGA4,
AKR1B10, LGALS7B, ZBTB39, ANGPT1, ZNF267, C12orf42, TEX53, TMEM86A, FZD9, RPP25L, SLC2A7, PSKH2, TAS2R10, PGR, NEUROG3, FAM240C, NLRC4, ABCA13, SOAT2, TAPBPL, IGFL3, PCDHB8, SNTN, RET, KCNE1,
C11orf16, C8orf48, PTGS2, MT1M, SPEN, PDE7B, SPATA31H1, AMIGO1, OR5A1, GPT, LCP2, POU3F2, PSTPIP1, LRRIQ3, ITGB2, NEUROD2, FER, SUPT6H, IFITM3, SPEF2, EPHA10, KXD1, POLRMT, HIC1, SLC22A10,
FOXRED2, SPINK14, TCEA3, SAMD5, COX7A1, TMEM238, TEX19, IFIH1, PAG1, FGFBP2, UPK1A, IMPG1, B4GALNT1, DMBX1, PPARGC1B, INSYN2B, CD28, IRX1, SGF29, ANKRD62, CCDC68, ANGPTL8, CNTN3, HNF1A, C19orf85,
ARHGAP20, RBM39, PCDHB4, ORM2, GAB3, MRPS18C, AOC1, EIF5B, MICU1, PDCD1LG2, POM121L2, PIWIL1, ACTR3C, NAE1, IP6K3, HCRTR2, HPX, TTLL8, RSPH4A, STX11, OR56A3, ACSM4, H3-7, CRYBG2, PTH,
RAET1G, GJB3, GPR68, SPACA9, CHRNA1, FASTKD5, DNAH8, NXPH3

Silenced gene: TGDS
